hydrocortisone-6684
Homo sapiens, Harmonizome dataset CMAP Signatures of Differentially Expressed Genes for Small Molecules

Set type: small molecule perturbation
Association: gene-small molecule associations by differential expression of gene following small molecule perturbation
Measurement: gene expression by microarray

Increased expression (97):
- AKAP5 (A-kinase anchoring protein 5)
- ALDH3B1 (aldehyde dehydrogenase 3 family member B1)
- ANKRD6 (ankyrin repeat domain 6)
- ANXA2P1 (annexin A2 pseudogene 1)
- AQP4 (aquaporin 4)
- ATP2B2 (ATPase plasma membrane Ca2+ transporting 2)
- ATPAF2 (ATP synthase mitochondrial F1 complex assembly factor 2)
- BET1L (Bet1 golgi vesicular membrane trafficking protein like)
- CCN3 (cellular communication network factor 3)
- CHMP6 (charged multivesicular body protein 6)
- CLCN4 (Cl-/H+ antiporter 4)
- CLCN7 (Cl-/H+ antiporter 7)
- CNPY4 (canopy FGF signaling regulator 4)
- COL10A1 (collagen type X alpha 1 chain)
- COL1A2 (collagen type I alpha 2 chain)
- COL6A1 (collagen type VI alpha 1 chain)
- CR1 (complement C3b/C4b receptor 1 (Knops blood group))
- CRLF1 (cytokine receptor like factor 1)
- CTSF (cathepsin F)
- CYP2U1 (cytochrome P450 family 2 subfamily U member 1)
- DGCR5 (DiGeorge syndrome critical region gene 5)
- DHRS9 (dehydrogenase/reductase 9)
- DIO3 (iodothyronine deiodinase 3)
- DTNB (dystrobrevin beta)
- DUSP1 (dual specificity phosphatase 1)
- EDA (ectodysplasin A)
- EDN3 (endothelin 3)
- EFCAB11 (EF-hand calcium binding domain 11)
- EFNA3 (ephrin A3)
- EFS (embryonal Fyn-associated substrate)
- F7 (coagulation factor VII)
- FAAH (fatty acid amide hydrolase)
- FGFR1 (fibroblast growth factor receptor 1)
- FOXL1 (forkhead box L1)
- GALNT3 (polypeptide N-acetylgalactosaminyltransferase 3)
- GLS2 (glutaminase 2)
- GPR22 (G protein-coupled receptor 22)
- GRM8 (glutamate metabotropic receptor 8)
- GTF2A1 (general transcription factor IIA subunit 1)
- GTPBP1 (GTP binding protein 1)
- HESX1 (HESX homeobox 1)
- IBA57 (iron-sulfur cluster assembly factor IBA57)
- IGLJ3 (immunoglobulin lambda joining 3)
- ITGA4 (integrin subunit alpha 4)
- KIDINS220 (kinase D interacting substrate 220)
- LAMA2 (laminin subunit alpha 2)
- LAMC2 (laminin subunit gamma 2)
- LDB1 (LIM domain binding 1)
- LIG3 (DNA ligase 3)
- MAU2 (MAU2 sister chromatid cohesion factor)
- MDM4 (MDM4 regulator of p53)
- MFAP3L (microfibril associated protein 3 like)
- MGC2889 (uncharacterized protein MGC2889)
- MT1X (metallothionein 1X)
- NCAM1 (neural cell adhesion molecule 1)
- NNMT (nicotinamide N-methyltransferase)
- NRP2 (neuropilin 2)
- NUDC (nuclear distribution C, dynein complex regulator)
- OCA2 (OCA2 melanosomal transmembrane protein)
- OLFM4 (olfactomedin 4)
- PCOLCE (procollagen C-endopeptidase enhancer)
- PER1 (period circadian regulator 1)
- PEX3 (peroxisomal biogenesis factor 3)
- PIP5K1A (phosphatidylinositol-4-phosphate 5-kinase type 1 alpha)
- PKNOX2 (PBX/knotted 1 homeobox 2)
- PLAT (plasminogen activator, tissue type)
- PLXNB3 (plexin B3)
- PPFIA4 (PPFI scaffold protein A4)
- RAPGEFL1 (Rap guanine nucleotide exchange factor like 1)
- RARG (retinoic acid receptor gamma)
- RHOT2 (ras homolog family member T2)
- RUNX1 (RUNX family transcription factor 1)
- SCGB2A1 (secretoglobin family 2A member 1)
- SCN1B (sodium voltage-gated channel beta subunit 1)
- SCNN1A (sodium channel epithelial 1 subunit alpha)
- SIGLEC8 (sialic acid binding Ig like lectin 8)
- SLC6A9 (solute carrier family 6 member 9)
- SMAD9 (SMAD family member 9)
- SNAI2 (snail family transcriptional repressor 2)
- SNTB2 (syntrophin beta 2)
- SOX5 (SRY-box transcription factor 5)
- SRSF5 (serine and arginine rich splicing factor 5)
- SSX3 (SSX family member 3)
- SUSD5 (sushi domain containing 5)
- TBKBP1 (TBK1 binding protein 1)
- TBXA2R (thromboxane A2 receptor)
- TCP11L1 (t-complex 11 like 1)
- THBS1 (thrombospondin 1)
- TLE1 (TLE family member 1, transcriptional corepressor)
- TMOD1 (tropomodulin 1)
- TNK2 (tyrosine kinase non receptor 2)
- TSC22D3 (TSC22 domain family member 3)
- TTC38 (tetratricopeptide repeat domain 38)
- TUBA3C (tubulin alpha 3c)
- ZNF280A (zinc finger protein 280A)
- ZNF407 (zinc finger protein 407)
- ZNF76 (zinc finger protein 76)

Decreased expression (96):
ABCA3 ABCG2 ACKR3 ACTMAP ACTR8 ALDH2 ARID3B ARL14 ATAD5 ATAT1 AURKC BTBD8 BTC BTF3P12 C14orf93 C1orf54 CCP110 CD79A CDKL3 CEMIP CHAC1 CHRDL1 CIDEC CLDN15 DAGLA
DPF3 DZANK1 ELSPBP1 FAM184A FBXL7 FIG4 FKBP10 GID4 GPNMB H1-4 H1-6 H2AC17 H4C3 HIRA HMOX1 HOMER2 HOXA7 HOXC8 IER3IP1 IFT70A IL2 KAZALD1 KIAA0319L KIRREL1 KLHL3
KPTN KRT9 LY6G5C LYL1 LYPD3 MAP9 MFHAS1 MRM1 MRPS18C MUC3A NPM3 NPY1R NXPH4 OR7E47P PAK3 PALMD PARM1 PDE8B PHC1 PIK3R2 PLA2G7 PLCG2 PPT2 PRF1 PRKAA2
PRPH RAG2 SCG5 SLC14A1 SLC39A1 SLC3A1 SLC75A1 STAC STEEP1 TAOK1 TENM4 TM6SF1 TM7SF3 TMEM132A TRMT9B TTF2 WDR19 WDR62 ZNF442 ZNF770 ZNF85
